# Cell Lymphoblastic T-All Chcqmu GSE141140 1

Organism: Homo sapiens
Source: Enrichr library RNAseq Automatic GEO Signatures Human
Set type: genes differentially expressed between conditions of a GEO RNA-seq study

Up-regulated or higher (250):
ABHD17AP3 AC004381.6 ACVR2B ADA AEBP1 AJAP1 ANKRD50 ANLN ANTXR1 ARHGAP11A ARHGAP23 ARHGAP33 ARMCX1 ARPP21 ASPM ATP2A3 AURKB AZIN1 BAHCC1 BARD1 BCL7A BIRC5 BNIP3P17 BRCA1 BTBD3
BUB1 BUB1B C21orf58 CBFA2T3 CBX5 CCNA2 CCNB1 CCNB2 CD38 CDC20 CDC25A CDC25C CDC45 CDC6 CDCA2 CDCA3 CDCA5 CDCA7 CDCA8 CDK1 CDK6 CENPA CENPF CENPO CENPU
CEP70 CEP85 CHAF1A CHEK1 CIB2 CIT CNTROB CORO1C CUX1 CYTH2 DDX11 DEPDC1 DLG4 DLGAP5 DNA2 DSCC1 DTL DYRK3 E2F2 E2F7 E2F8 EPDR1 ERG ESPL1 EXO1
EZH2 FABP5 FADS1 FADS2 FANCA FANCI FGFR1 FIRRM FUT4 GALNT2 GALNT6 GAPDH GAS7 GLUL GNA15 GNAQ GNB4 GRAMD4 GRSF1 GSE1 GTSE1 GUCY1A1 H2AC19 H2AC8 H2AZ1
H2BC18 H3C2 HASPIN HELLS HHIP HIRA HJURP HMGB3 ILF2 INCENP IQGAP3 JADE3 KDM1A KHDRBS1 KIAA1958 KIF11 KIF15 KIF18B KIF20A KIF23 KIF2C KIF4A KIF7 KIFC1 KLHL23
KNL1 KNSTRN KNTC1 KPNA2 LAIR1 LDLRAD4 LMNB1 LMNB2 LRP12 LRP5 MACROH2A1 MAGED1 MAP1A MARCKSL1 MATCAP1 MCM2 MCM4 MCM7 MED12L MELK MKI67 MKRN3 MOB1B MPP1 MPZL1
MSH5 MTCL2 MYB MYH10 MYL6B MYO1B MYO7B MZB1 N4BP2 NCAPG2 NDST3 NEIL3 NREP NSD2 NUCB2 NUSAP1 PALM2AKAP2 PARD3 PBK PCDH9 PCNA PELI2 PGD PHGDH PLK1
PLK4 POLE POLE2 POLQ PRC1 PROB1 PRUNE2 PTK7 RACGAP1 RAD51AP1 RAD54L RBBP8 RBM15 RHPN1 RNF150 RP1-152L7.5 RP1-34B20.21 RP11-22B23.1 RP11-382A20.3 RRAGD RRM2 RTL10 RUFY3 SCCPDH SCN8A
SERTAD2 SKA3 SMTN SORT1 SOX4 SPAG5 SPSB1 SPTBN1 STMN1 SYPL1 TCF19 TCF3 TCFL5 TCP1 TFRC TICRR TIMELESS TIMP2 TMEM170B TNFRSF21 TOP1MT TOP2A TOX TP53BP1 TPX2
TRAIP TRO TROAP TSPAN7 TUBA1A TUBA1B TUBB TXNRD1 TYMS UHRF1 ULK1 USP49 VANGL1 VANGL2 VAV3 WDHD1 WDR62 WEE1 YWHAE YWHAG ZNF496 ZNF711 ZNF730 ZNRF1 ZWINT

Down-regulated or lower (250):
MAF, PRDM1, IL24, TTC22, CPNE8, SLC35D2, SEMA4C, HSPE1P18, FASLG, RASGRF2, OR2R1P, RP11-603B24.1, HLA-DPB1, TAFA1, ECHDC2, GPR155, RIPOR2, CH17-472G23.2, LRRC8C, TRAV12-1, RP11-23J18.1, MAML2, THEM4, TIMD4, IL2RA,
AKTIP, PCED1B, TNFSF12, RP11-1094M14.8, DTHD1, RHBDF2, NBPF15, TLDC2, S1PR5, TRABD2A, RNF157, RP3-477M7.6, FAM231D, PLEKHA1, XKR6, KRT8P48, PATJ, MCOLN2, EDA, CDHR3, SLC4A10, HNRNPA1P34, AGFG2, GPRIN3, HELB,
CBLB, ADAM23, GPR183, C1DP5, CIDEB, RP11-652G5.2, ZC3H12D, TRPA1, RP11-444B24.2, TIGIT, MTND1P8, TRAV8-6, MAP3K5, COL10A1, TAS2R62P, SLAMF7, RAP1A, ANK3, GZMK, ZNF890P, ADAM1B, ADAM12, HABP4, TBX21, TTC12,
RRN3P2, IL6R, CD274, GSAP, ME1, NHSL2, DYNLT1, RPL21P108, GNLY, IL26, TGFBR3, RAB29, ATF4P3, SGSH, CYLD, WNT7A, HSPA8P5, SUGCT, KLF9, RLIMP1, KLRC3, AMZ2P2, PTGES3P1, SORCS3, BTN3A3,
MYBL1, NIP7P3, EPPK1, ATM, PDE4B, NELL2, GOLGA7B, KLRK1, NCALD, TPT1P12, RP11-353N4.5, SYTL2, AP3M2, RP11-1008M1.1, FOXP1, ZCCHC14, OR2A9P, ABCB1, FCRL3, RASSF3, HSPE1P26, NR3C2, XCR1, VDAC2P2, WWP1,
FYN, WNT10B, LDLRAP1, MUC16, TRAV10, OR2A1, TMEM273, SAMHD1, MTCO1P28, WNT1, TRGV10, TRAV12-2, PZP2P, TC2N, ARL4AP1, TSHZ2, TRAV4, CA6, PRSS35, CXCR3, NRCAM, RP11-241M13.2, IL18R1, KLRC4-KLRK1, GZMA,
SERPINB6, BTG1P1, TRAV1-2, SP140, TRAV23DV6, GPR15, AF131215.1, SAMD3, NOXA1, RP11-564A8.8, CCR7, RP11-403I13.4, MSC, BTLA, E2F3P1, CDC14B, FCRL6, XXBAC-B562F10.11, ADGRE4P, RP11-564A8.4, NBPF20, BTN3A1, CTD-2193P3.1, KIF21A, ANKRD55,
ITK, PZP, VIPR1, PFN1P6, DUXAP1, ZNF831, EOMES, SYNM, GBP2, RP11-403I13.9, MAP3K1, RP11-712B9.6, RPL39P28, TRAV13-1, ULK2, DNAI3, RPL12P18, MAN1C1, OCM, HEATR9, AC092580.1, C11orf65, GPR65, CASP1P2, KLRG1,
KLRC2, STK38, MEOX1, PIM2, CLIC5, PRKAG2, RP11-403I13.10, KIF5C, DHX32, CCR2, HNRNPA1P70, ABCD2, LRRN3, LEPROTL1, SCML4, GIMAP4, MRPS17P5, NKD1, TRAV5, RP11-1094M14.7, ACVR1C, CCR5, CCL5, FAM218A, FCMR,
CCR6, TRGC1, CTLA4, IL6ST, FAM153B, TAS2R41, ZNF676, TAS2R60, ZNF502, ZNF815P, VSIG1, KRT17P8, KLRC4, LDOC1, ZBP1, CD101, JAML, DSC1, GDPD5, RP3-477M7.5, COPS8P2, GZMH, TOMM20P2, PERP, IL2RB

Study: GSE141140
